# Glimepiride-2500 mg/kg in CMC-Rat-Liver-5d

Organism: Rattus norvegicus
Source: Enrichr library DrugMatrix
Set type: genes differentially expressed in rat or human cells and tissues after a compound
Resource: https://ntp.niehs.nih.gov/drugmatrix/

Up-regulated or higher (289):
Camk1, Anxa1, Asgr2, Plin3, Ddc, Rpp14, Ube2l6, Sod2, Hnrnpm, Ttc13, Uba2, Tmem205, Serpina3c, Fam98a, Tgoln2, Erlin1, Mdh2, Slc22a1, Gucy1b2, Tram1, Pccb, Klkb1, Tmed7, Hadh, Cdo1,
Slc22a18, Macroh2a1, Acad8, Churc1, H1f0, Rfx7, Notch2, Grhpr, Sult1e1, C1qc, Ccl6, Aldh3a2, Serp1, Psmb7, Pdcd6ip, Stt3b, Nipsnap3a, Bltp1, Immt, Sft2d1, Rps17, Myh9, Shfl, Cmpk1, Csrp1,
Psmb10, G6pc1, Cops9, Sc5d, Slco2b1, Mat1a, Lypla1, Hrg, Wbp2, Carhsp1, Ssx2ip, Kdelr1, Lrp1, Cyp2a2, Map2k5, Urod, Oaf, Gamt, Stap2, Usp18, Akr1d1, Fem1b, Npepl1, Tmed9, Chmp5,
Cmbl, As3mt, Pmvk, Hsd3b7, Chac1, Cyp2c6, Ldhal1, Snrnp25, Tyrobp, Cisd1, HSD3B, Thap3, Dcxr, Alcam, Inmt, Arl2bp, Cyp2c22, Cyp51, Ubl3, Lrp11, Plbd2, Sult2a1, Tent2, Xylb, Idi1,
Tprg1l, Acaa2, Alb, Spcs3, Erap1, Etnk1, Asgr1, Nnt, Rmi1, Nfe2l2, Dpp4, Zfand6, Pck1, Nipsnap1, Mtarc2, Serpina11, Cxxc5, Tspan12, Comt, Ppp1cb, Gstt3, Marchf6, Lsr, Rbbp6, Csad,
Tmem256, G0s2, Pon2, Fcna, Slc25a30, Fndc3a, Ces1e, Cd302, Atp5mc3, Ammecr1l, Ugdh, Cul3, Gsta3, Rpl6, Sik1, Cbs, Nrep, Tceal8, C13h1orf115, Cdc50a, Tbca, Pigr, Nme2, Mrps12, Pnrc1,
C3, Cpeb4, Lypla2, Ebp, Prdx4, Tmem14c, Trpm7, Sub1, Slc4a2, Apoa5, Mrps7, Nlgn2, Mat2b, Mtarc1, Tmem223, Nme1, Cyp3a18, Avpr1a, Itpa, Acly, Apcs, Wdr83os, Nqo1, Usp5, Cdh17,
Uso1, Rnf128, Npc2, Fads1, Rida, Ahcy, Serpina10, Cnot10, Mrpl16, Grpel1, RGD1309362, Tmem97, Apoc1, Cept1, Itih4, Rbis, Cp, Arap1, C1qa, Mbl1, Acadm, Ftcd, Slc25a25, Timm10, Stard10,
Echdc1, Dohh, Ankrd13c, Hp, Rps20, Tubb4b, Spp2, Selenof, Acads, Ubr5, Jade1, Vegfa, Mpnd, Pnp, Ltap1, Ndufv2, Ldha, Lsm5, Rbbp7, Kdelr2, Mrps33, Ndufa5, Akt2, Dpyd, Rpl23,
Pemt, Txndc15, Atp1b1, Nit2, Gpat4, LOC120101643, Nae1, Abcb11, Clp1, Htra1, Usp38, Gdi2, Tat, Acsl4, Mpc1, Pfdn5, Diaph1, Hao2, Rpsa, Cbfb, Flna, HIAT1, Rbp1, Plpp5, Maob,
St3gal6, Sccpdh, Slc19a2, Sult1a1, Tsen34, Slc39a8, Msmo1, Hspb8, Mal2, Aldh6a1, Slc38a3, Zfhx4, Ei24, Anpep, Ppa1, Zdhhc16, Slc10a1, Gjb1, Nsdhl, Derl1, C9, Zfp36l1, Lamtor2, Atp6ap2, Gsta2,
Ctsf, Tbce, Os9, Timm13, Mst1, Col18a1, Clk4, Txn1, RGD1565157, Aadac, Nr1h4, Aspg, Lamp1, Gpbp1

Down-regulated or lower (311):
Tst, Esd, Lman1, Rab17, Pgap6, Uox, Bach1, Serpini2, Otc, Adsl, Selenop, Agt, Btf3, Acy1, Nr0b2, Cyp2e1, Popdc2, Katnbl1, Atp5pb, Npm1, Mrpl27, Idh3g, Aox1, Cyp3a9, Sdhb,
Abhd8, Psma6, Ang, Khk, Acsl1, Urah, Adtrp, Fth1, Asic3, Cdh1, Kynu, Cyp1a2, P4hb, Parp16, Lrpprc, Clpx, Cth, Acp2, Nptxr, Adipor2, Akap17a, Ube2b, Rps15, Cyp2c11, Azgp1,
Pc, Etfb, Serpina3m, Hal, Ndufa3, Fuca1, Fabp1, Pbld1, S100a16, Cyb5a, Plpp3, Ephx1, Ccdc126, Fbp1, Pts, Ctsc, Rps10, Rpl29, F10, Acox1, Pxmp2, Cldn3, Cpb2, Phb2, Rbm8a,
Pdia3, Smad5, Fahd2a, Pgrmc1, Tsku, Ppp4r3a, Pitpnb, Cd74, Fh, Retreg1, Reep6, Napa, Crat, Wfdc2, Psmb3, Rab5if, Sod1, Dstn, Cd14, RGD1561181, Degs1, Ip6k1, Fam120a, Suclg1, Bcap31,
Jtb, Atp5f1a, Dnajc3, Plg, Pnpla2, C1qb, Rnaset2, Eef2, Eef1b2, Tpt1, Vdac3, Cstb, Ndufb7, Glod5, Itih3, Pah, Nr1h3, Dgat2, Klf6, Tmem176a, Ca3, Adra2b, Hspa5, Clu, LOC679725,
Echdc2, Mrpl42, Med1, Msrb1, Rarres2, Atf3, Gys2, Tob2, Vps51, Decr1, Nob1, Cpt1a, Psmc1, Stac3, Ppdpf, Phpt1, Mrfap1, Cfi, Eci3, Cox5a, Tm4sf4, Psmc4, Ibsp, Orm1, Fasn,
Zfp354a, Rpl39, Amacr, Hadhb, Pkdcc, Hsbp1, Ghdc, Sdf4, Atp5po, Dab2ip, Wbp1l, Upb1, Ndufb5, Ugp2, Ak3, Ppp1ca, Akr1c14, Tmbim6, Mrpl30, Mpp1, Mrpl17, Prph, Rnase4, Pacc1, Rpl10,
Manf, Ugt2b15, Lamp2, Lamtor4, Perp, Enc1, Snw1, Prodh2, Sdc2, Sars1, Apoa2, Btg2, Tacr1, Cisd3, Dynlt3, Shmt2, Crot, Fbxw5, Hprt1, Dnase1l3, Gnmt, Ehhadh, Mtch2, Il6r, Rps11,
Park7, Pex13, Bckdhb, Trim27, Slc25a20, Apoe, Gk, Tsc22d1, Rpl21, Polg2, Stmp1, Rpl10a, Ppcs, Rcl1, Ifrd1, Kcna2, Hmga2, Rps19, RT1-Da, Sec23b, Vmp1, Naxe, Ak2, Gbe1, Adi1,
Pecr, Rraga, Ctsl, Rps6, Psma1, Fbxo9, Psmb2, Hspe1, Pgcka1, Ces1c, Gclc, Fabp7, Slc27a2, Akr1a1, Abi1, Hspa8, Snrpb, Cycs, Anapc11, Mfsd2a, Uqcrh, Mgat3, Cyp4f6, Gck, Adh1c,
Adh4, Rpl32, Pfkfb1, Nop53, Pon1, Timm23, Ciao2a, Cops2, Creg1, Mrps5, Osgin1, Mgst1, Hacl1, Mag, Acta2, Cpn1, Rps3a, Sdhd, SULT1C1, UGT1A6, Retsat, Sert1, Apoa1, Use1, Mrps35,
Puf60, Pklr, Nit1, Pttg1ip, Isca2, Depp1, Tln2, Prdx1, Slc22a7, Cideb, Cyp3a23-3a1, Tmem150a, Emc3, Serpina3n, C4bpb, Serping1, Capn15, Ppp1r3c, Tspan31, Serpind1, Herpud1, Taldo1, Vtn, Timm8a1, Fgb,
Ndufs2, Canx, Ccdc167, Insig2, Haao, Cox7b, Atp5f1c, Scp2, Glul, Cxcl12, Fetub
